Organism: Homo sapiens
Source: Harmonizome dataset CM4AI KOLF21J CRISPRi Gene Perturbation Atlas
Set type: gene perturbation
Association: gene-gene perturbation associations by differential expression of gene A following perturbation of gene B
Measurement: gene expression by RNA-seq

Increased expression (269):
NPHP4 SRMS PDE6A SLC6A2 FAM167B COLEC10 SLC46A3 IGFL2 HEATR9 SPINK6 TMEM176A TRIM15 LURAP1L HMGCLL1 HLF CLDN2 PCDHB11 IFIT2 PCDHA2 FOXD1 COX7A1 SLC22A11 NRN1 WEE2 PIGZ
CFHR3 MUC6 RAX SLC33A2 MS4A15 MISP BFSP2 TAS2R13 PRDM16 ASGR2 FAM181B THEMIS NMUR1 FGF7 TNFRSF4 SFTPB SPINT3 HES3 PCDHGB3 NOD2 TBX15 OR10A3 GSTM5 LRRC56 MBD3L3
SLC15A5 LYVE1 MFAP5 CCDC83 SPMAP2L CCDC190 TAFA3 LBHD2 DERPC NECTIN4 IRAG2 DDC PCDHGA9 AVPR1B TRPC7 DUSP8 MPIG6B INSYN2B GARIN6 CIMIP2A SSU72L6 EPCIP TEX53 SPEGNB C17orf113
SMIM45 C20orf204 SMIM35 H3C3 TMEM270 MLN TMPRSS4 GSC CDKN2A CCDC127 OR2L2 SEMA3G TBX3 GDF10 TLR6 TMEM236 ULBP3 CALCR CNTFR ALG10B SAMD15 TFF2 MIOX TSPAN1 FAM228A
HTR3B GATA3 KL CSAG1 LTF LTB BEST3 OLAH ANKRD2 GH1 POTEI CMPK2 RGCC NUTM2B SCGB1D2 PLGLB2 IFNL4 CHRM1 KLK7 RTN4RL1 MUC7 CD8A P2RX3 EPN3 TRPM2
ASTL KCNJ15 MAPK11 PCDHGA2 C2CD4B NXNL1 NPFFR1 OLFML1 WFDC9 BPIFB4 CERKL KLHL1 S100Z HKDC1 MRLN DRD1 PLA2G4E IRGM MAB21L1 SPATA4 FNDC1 KCNK4 IGFBP7 RNASE11 RBP3
MSMP TDRD6 NYX SEL1L2 CD28 OXGR1 PSG4 GRAPL ABRA IZUMO1R FOXS1 CCDC170 GJC2 TMEM255A CD22 SMPD1 FAM151A CSNK1A1L IBSP FOXB2 PENK XCR1 HEPN1 DLX2 MORN5
ZC3H12D SPNS3 SLC17A8 NKPD1 TMPRSS12 PTPN20 ADAM20 FAM227B CEP68 VCX CBR4 SPC24 SLC22A6 FGF22 TRIM2 ATP2A2 OXSR1 BCKDK CD163L1 WEE1 SDHAF1 PWWP3A CORO1A SEMA4F BEST2
LRIG2 MMP16 COPS2 ITPRID1 FGR ERVW-1 EXOC5 CYCS DCAF15 SHISA3 PHF23 WNT9A YTHDC1 FAM124B CAPNS1 CCDC92 OVOL2 SCAND1 PSD2 JARID2 NUCB2 LPAR2 KRT19 ZSCAN29 DCUN1D2
TMEM145 MEDAG MAN2A2 KDM5B CLDN19 FXYD6 RICTOR DUS4L CFDP1 RNMT BFSP1 TMEM205 MSL2 KLHDC10 TET2 GCDH NHP2 C1QTNF12 ZMYND15 KIAA2012 C1QTNF1 ST8SIA4 ATP6V1G2 ANKRD37 RAMP3
XK CD226 CPHXL2 MEIKIN METAP1 INO80E KIF27 SMOX FNBP1L ZFR PABPC5 FOXL2NB RNFT1 GLMP HINT2 PBX4 ARHGAP12 PCMT1 EIF3J

Decreased expression (110):
H2BC8, ACAD10, TMPRSS11D, BAIAP2L2, CREG2, ARHGAP1, PCDHGA5, ANGEL1, DND1, HFE, POU5F2, CHST2, MYCBPAP, CCDC85A, ANAPC5, ATP13A2, TMEM38A, PIM3, FKBP5, PRSS22, ADAMTS18, TNFAIP3, DPPA3, FXYD2, NUDT11,
STK31, SLC10A6, TP53INP2, ATP1B3, LOC122526780, GREP1, SMIM41, FAM240C, DUSP9, PXDC1, RBM44, LRRC73, LIX1, RSPH6A, SCNN1G, CIMAP1D, IDI2, LCT, ACKR3, SLC30A10, ZNF541, PAG1, BEAN1, BTG4, COL6A2,
PXK, RERG, CKMT2, SNX17, NUMA1, PCBP4, NOLC1, GAS2, GOLPH3, PADI4, EIF4E, IFIT1, ENOX1, QRFPR, SLCO4A1, GAS2L3, POMZP3, CBFA2T2, GALK1, TMEM11, TLCD1, PSMD14, RPH3A, CFAP77, LONP1,
C1R, ASB2, ABTB2, RBM4, SLC29A1, MRPL55, MED27, GUK1, PLD2, METTL2A, PRDX3, SLC10A3, ETV3, H4C9, APOBEC3F, HAPSTR1, USP4, ATP23, FAM185A, NHLRC3, PHF7, STMN2, ZNF28, MARCHF11, SH3BP4,
FNDC7, SPATA45, SLC2A4, TAFA1, IER2, TMEM63A, SMIM20, CTBP1, MMUT, GON7

Gene set: PLAG1
pleiomorphic adenoma gene 1. Pleomorphic adenoma gene 1 encodes a zinc finger protein with 2 putative nuclear localization signals. PLAG1, which is developmentally regulated, has been shown to be consistently rearranged in pleomorphic adenomas of the salivary glands. PLAG1 is activated by the reciprocal chromosomal translocations involving 8q12 in a subset of salivary gland pleomorphic adenomas. Three transcript variants encoding two different isoforms have been found for this gene. [provided by RefSeq, Jul 2008] (NCBI Entrez Gene Database, 5324)
